Organism: Homo sapiens
Source: Harmonizome dataset Carcinogenome Chemical Perturbation Carcinogenicity Signatures
Set type: small molecule perturbation
Association: gene-small molecule perturbation associations by differential expression of gene following small molecule perturbation
Measurement: gene expression by L1000 assay

Increased expression (1000):
COMP CXCL2 GFOD1 GADD45B CXCL3 HSPA1A TERT FOS RGS2 TIMP2 H2BC21 BEST2 CRYGA CADM1 SLC9A3 PRKCE WRNIP1 CHRM2 HYOU1 ZNF549 STIMATE DOT1L EMSY CHRM5 PDE12
ZNF550 FGFR4 MAMLD1 FSHR GNAT2 ARID5B ZNF154 LINC02854 PTK2B ZNF141 SIGLEC6 GHR ZNF613 OMP NPY4R2 OR10J1 TCEANC2 OR7C1 STMN3 ANKS1B P2RY4 H2BC3 CPSF4 NEUROG3 FN3K
NFKBIA EYA3 KIF26B RASA4B OR2J3 GPRC5D CHRNB4 ZNF682 NYX PEX5L APOL5 PRH1-TAS2R14 GJA9 KRT37 C5AR2 KMT2D WNT3 BPY2B PYHIN1 PCDHGA1 ADAM11 GPR85 E2F2 SCAI SLC5A2
TEX12 QPCTL TCP10L ETV3 TAF6L TAS2R4 RFX3 OR2W1 CLDN14 PCDHB1 SOX14 AKAP5 SSTR4 CA4 CFAP68 ZNF343 FGF23 SLC2A4 VN1R1 RFPL1 AANAT GLRA3 CYSLTR1 H3-4 SSTR1
NTN3 SPMAP2 MC5R TREX2 TTC22 TMLHE OR1E1 ACVRL1 ADAMTS6 PAX4 NTN1 GRIN2B GNRH2 WDR7 H1-2 IKZF3 ZBTB33 EGR1 KCNA1 CCDC177 ZNF257 TRIM46 JCAD GHRH SEC14L5
RNASE12 CETN1 EMX1 TRHR PTPN21 BTNL2 MLLT1 CAPN11 GRM5 IFNA8 NPAP1 PCDHA2 MYL9 ARL4C NIPSNAP3B OR3A1 IFNA5 CRYBA4 RRH MCHR1 GABRG3 TACR3 OPN1MW3 PLA2G2E ZNF780B
TAS2R13 NRDE2 MYO3A PRAMEF13 CIBAR1 ICAM5 ETS1 ZNF471 GRK4 B3GALT1 AP4E1 KIAA0408 PDYN IFT54 ZNF235 SEMA7A FGF22 FEZF2 NMBR ANKRD44 HTR1B CLEC5A GTPBP10 TAS2R16 IFNA16
CNKSR2 NTNG2 PRDM9 NALF1 PPARD TULP2 PARM1 KRT35 IFNW1 FRMPD4 ZNF34 ENTREP2 ZNF221 H2BC17 PITPNM3 ID2 ARSA ASCL3 OR2S2 KCNJ10 DNAH2 RFPL3 SOX21 PCDHB8 NPHP1
TEX15 PRKG1 FOXD3 KERA CTSD PHAF1 TBCEL FRMD1 POU3F3 TREH TSBP1 HTR3B NPVF ATOH1 A4GNT JHY PACC1 AMELY RIC3 SPDEF HSD17B1 FOXH1 OR10H3 NRXN3 OR1A2
CDKL5 GRIA4 SLC6A12 CAPN9 PLEKHH3 PLSCR2 IFNA7 LRTM1 AJAP1 NPBWR2 ZNF749 ATP1B4 ZBTB3 CDH20 CA7 TEF VPS50 IFNA10 CNTNAP3B EFR3B GP6 ZNF254 OVOL1 OR1D4 GNG13
ZNF440 ZFP2 MORC1 OR2H1 CASS4 KRTAP2-3 GPER1 PEDS1 TAS2R8 MLNR UBQLN3 TEX28 GRM7 SLC4A8 TRPC5 KCNA3 OR11A1 CYLC2 OR2J2 GRIK3 GABRA4 POU6F2 NEO1 TAS2R3 NCR1
TRIM10 ARC CRB1 SCRT1 ZNF225 TAS2R7 LOC102725023 MAGEC3 GJA5 AIPL1 TAS2R1 GPR63 SLC26A1 SIGLEC9 GRID2 PDE6C NXF3 LNPEP ADTRP ITGB1BP2 MTNR1A UNC5C PPEF2 SCN8A THRB
F2RL2 SHOX AMBN GABRQ PREX2 BDKRB1 KCNE2 RNF17 SPIN2A CAB39L OPN1SW HMOX1 ZNF331 TMEM223 XCR1 FGF8 RAVER2 LEFTY1 GPR50 EMILIN2 ZBTB7C PPP1R37 USP29 IFNA2 AFF3
KIAA1549L MTMR7 ZNF81 MC3R TMEM143 SHBG KLK14 KPNA5 PCDHGA11 TRPC7 HEYL TSPAN2 TRIM49B HTR1A MS4A2 ZNF80 RXFP3 ZFR2 RBPJL CSDC2 CDY1 SLC6A5 PRSS50 HSPA1B GABRA3
OCM2 DGKB IMPG1 PPEF1 KRTAP1-3 CRHR2 CLDN17 GNAT1 CDK3 FSCN2 H2BC15 S1PR5 KRTAP9-9 GNRHR ZNF675 FFAR3 LCOR SCN3A PMFBP1 MPC2 H3C7 GCM2 SLC4A5 CALY OR7C2
RCVRN RAP1GAP TRIM11 TMEM8B PIK3CA DNMT3A PTTG2 PPARGC1B ABCD2 MTRF1L ADAM18 NACAD DGKI ZKSCAN8 HOXD12 NHERF4 CACNA1H CHRNB3 ZNF492 DGKE MTMR10 GRIK4 P2RY6 AMELX LBX1
RASA4 CRX NOX3 RASL10A COL19A1 LGALS13 SYNGR4 GPR75 ATXN3L GDPD3 HIC1 DTX3 RDH8 HHLA1 KRT83 ZNF480 LATS1 CDX4 MGAM2 DIAPH3 MS4A12 PRAMEF12 GPR173 MYBPH TNP2
HSPA6 HCRTR1 B3GALT5 RAB30 NEU3 MROH7 CCDC33 BTG4 TLL2 IFNA1 FAM135A HOXA2 DGKQ PPP1R14D BMP8A ADM2 DNAI4 KCNAB1 HTRA1 TIGD6 RAG2 OR12D3 RUSC2 ATRNL1 PTPN7
NHLRC1 SLC25A30 HTR2A RGSL1 TSPO2 ZNF155 EPN3 SLC24A4 PCDHA6 THPO MAGEB3 CPAMD8 PURG DLGAP2 CNTFR PTGIS SPICE1 LIN28A ZNF407 AQP8 NEUROG2 ADCYAP1 CACNG2 GRM3 ELOA2
LOC102724652 TRPC4 OLR1 TIMM22 KCNQ3 PPIL6 RPE65 GUCY2F ADCYAP1R1 MOCS1 GHSR MEPE HOXA3 CNNM2 FOXN1 DNAJC28 CCDC144A KIF24 GATA6 ASCL2 ZNF674 LUZP4 SH2D3C SMIM40 OR7A10
GUCY1A2 GALR2 PLA2G2F IFNA21 DRD5 CTRL IL17F TAF4B GTF2IRD2B OR1D2 NR5A1 RAD21L1 DUSP21 OR10H2 FPR3 PPP1R3A PBOV1 ADAT1 IL22 PKD2L2 CEP41 GPR3 EXO5 CCNK BAMBI
KIR3DL1 ADAM21 PDE6H THSD4 CAPN5 ZNF208 TMOD2 PSORS1C1 LOC100996750 ADAM30 DBF4B KCNMB4 BRSK2 SPATA17 DNAH6 SCN9A LPA ARHGAP22 KCNV2 KCNJ9 WASHC5 SLC66A3 CD101 SSBP3 LCN1
POU1F1 PLEKHA2 LFNG ADAMTS20 LYZL6 PAPOLB STON1-GTF2A1L H1-5 GFRA4 KCNA10 LMAN1L NPY2R UCP1 ERN1 ST8SIA3 SP4 IAPP CCDC82 MRLN AGTR2 SPTLC3 SYNPO2L RAB43 BMP15 FPGT-TNNI3K
SORCS3 DRD3 PRMT8 SLC9A2 KRTAP5-3 PACS1 ZNF157 SPO11 CTAGE1 CA5B OSBPL7 NEUROD4 ZNF391 HOXB8 DOCK10 RPS6KA6 ENDOU THSD1 LRIT1 RAB3B EXOC6B LRRN2 DOK3 H2AC4 LGALS12
H2BC14 DOC2A BRDT MYCT1 OR7E24 TLL1 OR2B2 ZPBP ZXDB ZNF589 GAN SOX2 GPR6 PDE6A OTUD7B HCN4 FAM13C CRYBA1 LRRC2 GHRHR SLITRK2 OTOR WNT6 ACOXL AMPD1
JAK2 LRRK1 TMC7 ATG10 BMP8B MPIG6B ARHGAP6 SPOCK3 CD84 PTPRC NHERF2 GJB4 SLC4A3 VENTX PAX7 MSH4 MRPS18C PPP1R16B G6PC2 CD177 THAP9 SLC30A4 CFAP43 GRAPL HSF1
H4C7 FGF16 KLF8 ANP32D USP27X GPR176 CCKAR EFHD1 KHDRBS2 GPR25 TBC1D22B IFNA6 IGFBP5 FOXE3 OR2C1 FOXC2 SCN2A PSME3IP1 ANKRD34C OR2F2 BRS3 TEP1 TEX13A CABP5 GSC2
CCL2 AGBL3 CNTN5 PRAMEF26 USH2A TRPC6 ALDH5A1 CHD6 SIX6 NFASC RIT2 CAMK2A GEMIN7 LRRTM2 MMP9 ITFG1 ZNF816 SPATA7 DCC ADAMTS2 PDHA2 SCN4A JPH3 DIPK2B PAX1
GRM6 GPR32 RFX4 NOVA2 SCIN H2AJ RAB27B SCARF1 SYN3 OR2B6 KCNMB3 BMP10 CHRNA10 CDKL1 NDST3 TSSK1B MSR1 KNL1 CNTN2 CELA2B TOP3B NTF3 GNRH1 TREML2 NABP1
MARK2 KCNH6 ELAC1 ADRA1A UPK2 DNASE1L2 H2AP SPATA31A3 ADCY10 CHRNA4 SLC6A9 ARL15 ARHGEF2 PCDHGC3 PGK2 SRY GCG GPR31 ZNF214 FSCN3 RUNX1T1 PPIAL4H WNT2B HROB ZIC3
CACNB1 NANOS1 INSRR CMA1 LINC02210-CRHR1 ADAM20 RSF1 RSPH6A SHH FGF5 TEK MMP23B CCR8 DLX6 AIRE EFNA2 MCF2L2 BTC TAL1 COLEC10 RIMS1 IL33R EPHA5 ADAM29 IQSEC2
AKT2 GAD2 GLRA1 QSER1 IRGC PDE7B ALOXE3 H1-4 SPACA1 PRIM2 RUBCNL NOL10 OR10C1 SMG9 FOXB1 NRP2 IL1B TNFRSF11A VAMP1 H2BC9 GOLGA6B TIMM50 H2BC11 ANKH FAM76A
PRAMEF10 CIAO3 HRH4 DSCC1 CD200R1 NIPAL3 HTR1D KCNIP1 GPLD1 GPR21 TSHB TLX2 GRIN2A ARMCX5-GPRASP2 MAPK8 KIR2DS2 OR1A1 CACNA1C MTSS2 PSG11 ZIC4 TRPC3 OR5I1 NOX1 BARX1
KIR2DL4 RAB40A SGCG KIAA1614 PTGDR2 VWA7 SENP7 PWWP3A GPR68 CCDC121 HTR2C TAAR5 GFM1 LY6G6C SPAM1 CHRNE TBR1 ZNF804A FCGR2B ZNF287 HOXC5 FETUB ATP8B3 PTPRN ASXL3
ARMCX4 KIR3DL3 SLC22A11 SLC34A1 CHRNA9 PPP1R2C KLHL1 TBL1Y HES2 PSG3 ZNF585B FSTL4 CRLF2 NDUFAF5 OVOL3 FRMPD1 DNAH17 B3GALT2 ZNG1A MTM1 CFAP46 HS3ST3B1 KIR2DS4 SCN11A ARHGEF38
GDF3 NSUN7 HRC LOC124903372 POU4F3 PHF14 SMAD6 EML2 KCNB2 TMEM156 IL25 PCDH11X PDE1C KCNC1 RORB BFSP2 ZNF234 KCNE1 RYR3 ZNF250 PLXNB1 PAFAH2 CDH9 AMH SLAMF8
ANGPTL2 TBXA2R MCF2 CYLC1 CHST5 MIMS2 GP5 TRDN CELA3B CRHBP SUV39H2 PDE5A KCNJ14 SNTG2 GUCA2B TRIM49D2 NR2E3 ZIM2 RFX1 SLC2A11 SLC8A2 TAF1C RASGRF1 PSG5 FGF7
PNLIPRP1 H2AC11 HECW1 RHAG DIPK1A CAMKV CACNG1 CDC14A ADGRL2 ADRA1B SOX3 LOC124900193 EPHB1 GABRG2 NOTCH4 NPC1L1 ZSCAN2 TRPV5 MROH9 R3HCC1L MC1R SLC38A7 ZNF701 CBX2 ADAM2
NME8 GRIN2D ZNF174 TSHR GJC2 KCNK2 SOX18 KLK10 ACRV1 ZNF415 GRPR KISS1 KCNJ5 ZNF771 PGM5 FOXD2 TBX6 PTPN22 MED25 HGFAC DUSP28 FGD2 CLEC4M TAS2R9 ID3
ADAMTS12 HTR4 IL36A STX4 OR1E2 DNASE1 GPR37L1 P2RX6 GPRIN1 GFI1B RAPGEF3 H2BC4 IKZF1 PIK3C3 CCRL2 VHL H2AC7 ADCY2 SULF1 PAX8 KRT36 CCT8L2 H2BC6 CLPS EPB41

Decreased expression (1000):
UQCR10, KIF14, SACM1L, ARFIP2, GALE, IARS2, DDIT4, TIMM9, CLTC, PSME1, LDHD, ABCF3, UBE3C, FABP5, ASCC3, FASTKD5, SCYL3, TSPAN6, DCK, FPGS, CBR3, TLCD3A, LBR, RPA3, CPNE3,
YME1L1, SDHB, NLRP2B, SESN1, HEATR1, SLC25A46, GET1, GGNBP2, AMDHD2, YTHDF2, ADI1, SNX6, PCBD1, TARBP1, CCNB2, OXA1L, TOP2A, EPRS1, LYPLA1, PPP2R3C, RPS6KA1, DHRS7, NIPSNAP1, CAB39, MTMR6,
UQCC1, TM9SF3, NLRP4, SRPRB, HDAC2, EAPP, MYC, ALDOC, GFUS, SKIC2, STMN1, TOP2B, SREBF1, GTF2A2, NEDD8, GNG12, ATMIN, CRTAP, TRPC4AP, SEC61A1, NT5DC2, KIAA0232, TM9SF1, EIF4EBP3, IBTK,
ANXA7, MSMO1, ACOT9, INTS3, HOXA5, LRBA, PRKAG1, LRPAP1, TXNDC9, BASP1, IMPA1, PPA2, XPO1, HAT1, B4GAT1, KIF20A, MRPS16, APOO, LPGAT1, TFB1M, PUM1, COPB1, SKP1, MKRN2, XPO6,
COASY, SHOC2, RPS15A, TOM1L1, CHSY1, MNAT1, OXCT1, PSMB8, DLGAP5, SUPT16H, MOAP1, CSTF3, RHOT1, ETFB, PSMD10, ATP6V0E2, DYNLT3, GOLT1B, OLA1, NIPSNAP2, DHX40, PRPS2, PCCB, AFG3L2, ADGRE5,
SLIRP, DSG2, NDUFB3, PRMT5, PARP4, SLC30A9, TACC3, MAP3K4, PRDX1, PPP4R1, GSTP1, SAR1B, CCNA2, S100A4, BAD, UBB, NNT, CAPZA2, YTHDF3, POLR2B, NPLOC4, UQCRQ, SDHC, SLC22A5, TAC4,
RNMT, RBM23, TRAK2, NPR2, ALDH18A1, C2CD5, TXNRD1, ZNHIT3, UFM1, ODAM, LAMTOR3, PGM1, ANXA2, OXSM, ORMDL2, SSNA1, SNX2, RTRAF, CALCOCO2, CHPT1, CDKN3, TMCO1, TSPAN3, TMED3, MARCHF7,
MPZL1, DHX29, PEF1, EIF6, RWDD1, KRT10, SKIC3, PCNP, SERPINB6, ZZZ3, GOLPH3, USP14, IQGAP2, SEMA4D, VAPA, DHRS4, CDK7, USP33, MDH1, RFC2, SDR39U1, MVP, SYPL1, KANSL1, DDX46,
RPS27L, TSPAN14, ADH5, NPC2, TMED10, CST3, PLS1, CDC123, SNUPN, DHX15, TFB2M, ARL6IP5, TBP, PCDHB16, NIT2, GLB1, CD164, RNF4, ANKRD17, AKT1, ICAM3, MAPK6, PSMA4, GTF2H5, ACSL1,
CASP3, PAFAH1B3, SACS, SPAG7, EZH2, CEBPA, NUP54, SF3B5, CSK, NUP133, ZNF106, RPL39L, ZBTB11, USP8, ARHGAP12, RAB5IF, LOC124908558, HOXA10, GSTA4, CCT4, RPS4Y1, XPC, ADO, GOLPH3L, SRP54,
LAMA2, PJA2, RMI1, RMDN1, PRNP, CD151, IARS1, ARPC5L, DERA, ECI2, SETD5, STUB1, HADH, COQ3, CDC25B, BACE2, RPL36, PUM2, GADD45GIP1, ZDHHC18, ALDH9A1, BIRC5, TRIOBP, ACSL3, TRIM16,
PIK3R1, POLE2, DNM1L, PCMT1, CAPN7, SEC23A, DPY19L4, ASAH1, ANAPC1, MZT2B, ILK, BTN3A2, GSK3B, RAI1, ARPP19, ATP6V0B, FASTKD3, SEC24A, EIF3B, VKORC1, IMMT, PIR, HDAC1, PRDX4, JTB,
CCT7, KIF2C, NCOA4, PTER, NR1D2, WASHC4, COMMD3-BMI1, REEP5, PBK, MRPL42, GRWD1, SPTSSA, BLVRA, UBA3, CNPY2, SCAF8, TMEM168, RPS3A, CD81, GALNT11, LAGE3, ABCE1, NUP205, GIPC1, AAR2,
BZW1, TBC1D3G, KDM1A, PLOD1, HMGCS1, DENR, RPL30, NDUFB1, SUV39H1, PPARG, MKKS, FKBP3, HSD17B7, CENPA, KPTN, MED23, JPT1, SLC19A2, PPP2R2A, VPS26A, RUVBL1, PDSS2, GMPR2, SCFD1, YTHDC1,
KIF1B, CMC2, FAM53C, ADIPOR2, RBKS, ATP6V1G1, TARS1, SDCBP, PITRM1, ATP5MC3, PPP1CA, FAM50A, CMPK1, OXSR1, LAMP2, SLC50A1, TRIP12, PPP1R8, SLK, MGST2, PGRMC1, HSPA4L, DNTTIP2, NFIL3, S100A11,
ISCU, METTL17, NUP43, CLOCK, ITGB3BP, SIAH2, TOR1AIP2, SERINC1, PROS1, SATB1, GAA, RPL39, NEK7, HAUS4, MICU2, POLR2F, NDFIP1, ABITRAM, DDB2, FBXL5, UBP1, IGF2R, SERP1, CUEDC2, ANO10,
MRPS22, WDR83OS, MAGED1, UQCRFS1, MRPS2, RPS10, BST2, HMGXB4, SYNGAP1, RPLP0, RPS27, RDH11, PITPNB, SIRAL2, SNX17, DYNLRB1, STX10, PHB1, INPP1, HOXB7, BCL7B, PHKB, TGFBR2, SP3, TXLNA,
MZT2A, PCNA, LARP4, TMEM106C, TMX1, PTCD3, ALG6, HNRNPH2, EIF4EBP1, EMC6, SKIC8, TWF2, PRAF2, BCLAF1, VAT1, COA3, AKAP8, AKAP11, TECR, PSMD8, SEC16A, BAZ2B, RPL23A, PRPF4, REV3L,
CWC25, RPL32, LACTB2, FBXO7, ALDH3A1, KDM5D, SNX3, INTS12, UBE2E1, PSMG1, GMFB, TEFM, APPL1, TBC1D8, RPL21, POLA1, AMZ2, EGLN2, RLIG1, TPST1, LRRC59, CEP350, CCNC, RSAD1, NMI,
RTCB, NME4, MAEA, MIS12, TSNAX, CSE1L, CPVL, RPS18, IFT52, PMF1-BGLAP, RPL41, PPIE, SNX24, LAMTOR2, ARPC5, MTREX, MRPL12, BCL11B, TNFRSF10B, ECHS1, NDUFA1, ACTR10, EHBP1, CKAP5, TSKU,
DEK, RBM14-RBM4, PSMB1, TMEM187, DIAPH1, CENPS-CORT, PDCD5, OGFRL1, ADGRG2, HINT1, COX6B1, CD99, CDK1, CDIPT, ZNF207, IDI1, NCOA6, HOMER1, TMED1, CTDSP1, NCBP2, SCML1, CD58, ATP5MC1, ACKR1,
RNF220, GOLM1, TRIAP1, MID1IP1, CMTM6, COX8A, EMID1, KRR1, COX17, DEPDC1, HACD3, BUD23, COQ2, SLC31A1, RPLP1, RACGAP1, LOC112694756, PISD, HSDL2, SNF8, RPL12, CAPNS1, GNPDA1, CCL21, MYO5C,
ATG9A, CDCA3, SEC13, CHMP6, SMG8, CASC3, TMEM267, KDELR2, PROM1, EIF3I, SNRPB, LAMC1, MKLN1, USF2, SF3B1, SRFBP1, POGK, MSRB1, JADE1, RBM15, SLC38A6, MRFAP1L1, CH25H, AKR7A2, COX7B,
SKAP2, ANAPC5, SNAPC1, BECN1, NDUFA3, CYFIP2, SIGMAR1, MTDH, UTP6, GAPVD1, TASOR, ELAVL1, GOLGB1, ST6GALNAC2, PIGH, NOTCH2NLB, DCXR, VTA1, PLK1, TINF2, TMEM33, JAK1, B2M, WDR12, ACTR6,
TMEM11, SPG21, USP9X, GRSF1, PALLD, UTP20, ZNF146, CKAP2, NPY, CNOT7, TRIM28, PUF60, RPS23, CETN2, PHGDH, POLR2I, PNKP, TDP1, DTYMK, PDHA1, ARMCX6, LGALS1, NSMF, UROS, GNPAT,
SOAT1, MCM3, MAK16, CRYL1, PSMA3, BMS1, ANXA3, EXD2, COG2, NRDC, ZMPSTE24, ASDURF, MAPK9, TRAM1, LRP10, KLHL21, VCP, FAM168B, OCEL1, ITGAE, LTF, SERPINB3, SIX1, NDUFA8, CTR9,
SEC24B, VPS45, PPP2CA, COX5A, TMEM106B, PPP6C, ABHD10, ZNF672, GIN1, NME7, WDR82, ADSL, ALG5, TCIM, RPS4X, COMMD8, PRRC1, RPL9, WDR1, YWHAB, EEF1A1, EDF1, IMPDH1, SLC41A3, UAP1,
ANP32E, IMPA2, CDC42SE1, SLC25A36, GGH, CRYZ, COPZ1, OSBPL8, CCNI, FBXO34, SPINK2, RER1, GNG10, COX6C, CABIN1, TSEN34, SH3D19, KAT7, UBA2, C1GALT1C1, FASTKD1, TBCA, PIK3C2A, TRAPPC4, FKBP14,
RPS6KA3, POLD4, SUB1, RAN, SIPA1, LPIN1, USO1, P4HA2, MRPS30, NDUFS1, RBBP7, PCM1, WDR37, PFDN1, UQCRC1, CTPS1, TMEM147, NDUFB11, CRTC3, KLC1, ACTR1B, COMMD1, SF1, STXBP1, BNIP3,
NSUN3, ATP6V0E1, PRKAR1A, PCTP, AKR1B10, ASPM, SPOP, PTOV1, RNASE7, GYS1, BLVRB, TWF1, UNC93B1, RPL27, RPP30, AKR1A1, UBE2NL, TMEM14B, POLR2M, PYGL, MCUR1, RETREG3, GRPEL1, RNPEP, MRPS35,
CHMP4B, REPIN1, NHERF1, C1GALT1, NSA2, GPSM2, GRB14, DCTN3, MOGAT1, JMJD1C, QDPR, HLTF, VEZF1, FLOT2, TSPYL1, NINJ1, PFKP, MAPKAP1, MRPL3, RBM47, HOXC6, PANK2, SNRPF, STAG2, MRPL33,
TNIP1, DIABLO, SUCLG2, U2SURP, COPS4, YIF1A, CASK, CDPF1, CNDP2, SMAD5, LANCL1, PSME2, BLCAP, KIF5B, IL6ST, SF3A1, YWHAQ, TM2D1, SLC25A11, TOR1AIP1, TTC19, CREG1, NACC2, PPM1F, PPIA,
BTBD1, ZC3H11B, CLINT1, BBOF1, DDX3Y, NISCH, NDUFB7, RHOA, BCAS3, EXOC1, PMPCA, RNFT1-DT, MRPL17, TUFM, LY6D, BNIP2, DDB1, ABRAXAS2, S100A3, TSEN2, FAM216A, PCYOX1L, ZNF185, ZBED5, DCP2,
WFDC2, KIF23, UBE2K, POLR3K, IL13RA2, EIF1AY, SERBP1, SECISBP2L, ACP6, RPS27A, RCOR1, CDC23, POLR2L, TMEM165, ANKZF1, PTDSS1, KMT5B, GAK, LUC7L3, SRP72, PRKCZ, TMEM134, ATOX1, SEC11A, COIL,
MFAP1, RAB5A, WASF2, PDLIM2, BDH1, HMMR, PTPN13, AGPAT5, SET, PPP1CC, ARF4, ACSF2, PPIC, SUZ12, CGGBP1, NAP1L4, FURIN, YARS1, AUH, MTX1, DYNC1H1, ASF1B, DCTD, PRH1, ATP5PF,
F8A2, URM1, TMEM87A, DYNC1I2, SREK1, AKAP10, MRPS7, CALM1, RPS13, GNAI2, KANSL2, SETD1A, COX7C, RPL27A, ACTG1, PGAM4, TRMT5, RFK, ALDH1A1, TTC1, UNC119B, UBE2S, BLMH, ERH, UBR7,
ARFGAP2, LGALS7B, CD320, UFL1, ZDHHC24, PLAC8, ECHDC1, RAB9A, SETD3, IST1, CLDN1, SSR1, TCN1, PIGF, SGPL1, HACL2, RNF11, NELFE, ERMP1, THAP11, ATP5IF1, ALDH3B1, PHYH, RPS7, CHCHD7,
DUS1L, TNFRSF1A, TMEM43, SYNE2, SCAND1, SEC23B, PIMREG, TSPAN8, ZBTB24, NDUFS8, TOMM6, ATRIP, GLCE, ADAR, TATDN2, DNAJC24, TBC1D10C, KCTD3, FUCA1, LSM4, MRPS33, TASOR2, YES1, MCTS1, NSMAF,
MPC1, APMAP, ADNP, NCAPG, EFNA3, GMPPB, PAIP1, PEX19, PFAS, TPX2, TTK, CNIH1, GTF3C3, MTMR4, PDCD6, RABAC1, PM20D1, BIRC2, ATP6V1D, EVL, ADIPOR1, FSTL1, SMYD2, PDZD8, AXIN1,
RYK, MAP4K4, TOMM70, CASZ1, SLC44A4, SPPL2A, GNL3, MCM9, ANXA5, MED28, USP1, LGALS3BP, STOM, ALDH1A3, NCAPG2, ECH1, SORD, TRIM32, HADHA, GPN3, TM2D3, MRPS18B, UBN1, PSMD6, ARFGAP3

Gene list: CRCGN016_MCF10A.WT.HP_24H:N15
malachite green oxalate 11.09 um perturbation at 24 h in MCF10A.WT.HP (Carcinogenome)
